Organism: Homo sapiens
Source: Enrichr library Ligand Perturbations from GEO
Set type: genes differentially expressed after treatment with a ligand
Resource: http://www.ncbi.nlm.nih.gov/geo/

Up-regulated or higher (323):
SP100, BST2, CTRL, EIF2AK2, HLA-E, LOC100506831, SNX11, H2BC8, MBLAC1, STAT4, OAS1, ADPRS, VSIG10L, EPSTI1, CEACAM1, OAS2, HERC6, CCL20, TXNIP, SUPT3H, LINC00862, ETV7, BTK, GP1BA, NLRC5,
ZNF619, RTP4, SFT2D2, NAT8, TAP2, ACHE, CABYR, IFIT1, LOC100287407, FSIP1, ADIRF-AS1, PSMB9, CNP, RGS2, LINC01118, SAMHD1, OR52K3P, IL12RB1, INHBA, PHACTR3, CDYL2, TAFA1, RAB43, FXYD6, ZFP2,
EVA1C, ZFY-AS1, USP18, CYP21A2, MROH2A, ZNF134, CYP11A1, LOC100287728, TIMD4, MLKL, ADORA3, HLA-F, APBB3, STARD5, ITPRIP, MS4A6A, ZNF383, LY6E, GPBAR1, C1QB, PLAAT4, ISG20, ZNF526, MAP2, IFITM1,
IL22RA1, CAVIN3, IRF9, MX2, ARPIN, LOC100132319, CYP2C19, TYROBP, SMCO3, DHRS9, XAF1, LINC01354, SERTAD1, CCL8, UBE2L6, NT5C3A, DHX58, NAT8B, NEURL3, SPC24, C11orf86, CIMAP1B, SIGLEC1, TRIM22, IL18BP,
SAMD9L, HLA-DRB5, TFPI2, MX1, ZKSCAN5, TRABD2A, PLSCR1, SELL, SCAMP1-AS1, TMEM140, PSG7, CBR3, LINC01094, ARL14, SP6, LGALS3BP, LOC101928858, GPR162, NOD2, TDRD7, CARD16, PSMB8, BYSL, PTPRH, IFIT5,
IL20RB, PFKFB4, LAP3, ZBTB42, ISG15, PSMB8-AS1, TMEM200C, SAMD9, BMP4, ZNF852, CLIP3, CCRL2, SH2D5, SECTM1, KLHDC7B, SCIMP, C1QA, UPP1, CCR1, ZNF133, TARS2, IFIH1, NMI, ALOX12P2, CD5L,
TRIM38, NCF2, APOBEC3G, TRIM69, LOC100287039, TNFSF12-TNFSF13, ZC2HC1C, PSMB10, TNFSF13, DPPA2, OASL, RIGI, H2AC18, LRRN4, RXRG, TREX1, TMEM79, HCG26, ZNRF2P1, USP30-AS1, SLC13A5, C19orf48P, HRCT1, TNFSF13B, FPR3,
LOC100505606, SLC15A3, TEAD4, TRIM26, BTC, ZNF404, IFI16, ZNFX1, GNL3LP1, NR1D1, LOC100506802, TMEM38A, H2AC19, IFI35, SFTA2, PARP6, TMEM186, BATF2, GYS1, CCL13, GPKOW, ENO2, LINC00880, CMTR1, GPR65,
CNIH3, TREM1, HSH2D, SP110, NOSTRIN, LOC101927478, PLEKHA4, BASP1, DENND2D, TPRG1, TLCD3A, IFI27L1, HCP5, HSPB9, ZNF529-AS1, B3GAT3, TAP1, DDX60L, ZNF222, RSAD2, C1QC, TCN2, ANGPTL6, LOC100505481, TRIM21,
AIM2, RARA-AS1, MOB3C, IFI27L2, OAS3, HERC5, MGP, TYMP, SHBG, IFIT3, CXCL12, BTN3A2, ZNF438, LOC100653233, C1orf216, SFN, AQP1, SLC30A2, LOC100506234, LGALS9, LOC100287289, FGL2, EID2B, CXCL10, STAC3,
PATL2, DDX60, REC8, GBP1P1, HAR1A, TBCC, ANGPTL1, PROCR, ANGPTL8, IFI6, LOC401433, LAMP3, HLA-DPA1, IFIT2, RGS9, ZSWIM8-AS1, AKAP3, HK1, SACK1F, CLEC2B, P2RY1, TMCO6, CD274, LOC100506021, SDR42E1,
OTUB2, GIMAP4, GIMAP6, CYP2J2, STAT2, C4A, SMAD5-AS1, SERPINB9P1, VSIG4, BTN3A3, SLC3A2, MDK, STAT1, LOC100287401, IFI44, RNASE6, HLA-DQA1, SPHK1, SLC25A28, ACOT7, N4BP1, GIMAP5, IL10RA, CSAG3, C1orf162,
SHFL, LOC101927027, BORCS5, GSDMD, MAB21L2, H3C10, IRF7, CMPK2, PARP14, IFI27, LOC101927934, UBQLNL, TEX22, PARP9, IFI44L, LOC400756, CD86, RGS1, CELF2-AS1, UBA7, TBC1D8, GPN2, PNPT1

Down-regulated or lower (277):
AMY1A, LINC00342, GYS2, LOC100506748, LINC01192, HEPACAM, LINC00326, ARRDC3, PLS1, RNF182, GMCL1, FECH, MBL2, NEGR1-IT1, CCNG1, BRI3BP, LOC149703, ELOVL7, ARB2A, SERPINH1, HMGCS2, LOC643355, HPGD, PIGW, UMAD1,
LOC100505731, TMEM168, LOC285178, LINC01963, CLYBL-AS2, AHR, LINC00844, OLFML1, C2orf76, CYP4Z2P, ACADSB, RNF186, MIR100HG, AASS, PNPLA4, CYP7A1, SFXN2, RAD21-AS1, PXDN, CCL2, CCDST, NBPF11, LYPLA1, LINC00294, ZMAT3,
AGO1, CYP2E1, PRPF39, TTC3, UGT2A3, C9, MAN1A1, RPS10, LOC100505712, MAP4K3, LOC100506948, HMCN1, NCKAP1, RIDA, GOLGA6L5P, PAIP2B, LOC283588, AKR1D1, DPY19L4, ZNF670, LOC338620, ACOT12, LOC100509302, UGT2B17, LOC100507620,
C4orf46, NANOS1, LOC642236, PKIB, SLC16A4, MRC1, RNASE4, POC1B, HEATR5A, AK3, DCK, LOC727916, CMTR2, ACVR2B-AS1, DHFR, ABCC6P1, INTU, MT-CO3, LOC284513, AGXT, MTPN, HSD17B14, FGA, TIMM8A, LINC01085,
PCDHB14, ZBTB34, PRG4, LINC01560, HPR, KCNAB1, FYB2, GOLPH3, NID2, FAM124B, FOLH1, NXNL2, SPANXB1, GLS2, NYNRIN, LOC647070, PLEKHG1, GCA, KLHL15, LINC00622, KNG1, HRG, UGT1A8, ALMS1P1, DIRAS3,
TTK, ACO1, GNAT2, BHMT, CIP2A, ANKRD36B, LOC100508226, CCDC68, PF4V1, MBNL3, LOC100507372, UBE4B, TAT, HLTF, SERPINA9, TSPAN12, PACRG, TSPYL1, LOC100129447, ANKRA2, NEK7, VSNL1, IYD, CEP170, PI4K2B,
NME5, GBA3, XRCC2, RPS4XP6, SDCBP, TTC33, GLDC, TTC8, ADGRG7, SLC38A6, FABP4, LOC100506992, EDEM1, TRMT10A, SNORA21, GTF2H2B, FOLH1B, HERPUD2, FMO3, BCKDHB, TMEM170B, DIO1, USP32P2, ZIC2, SLC25A21,
ANXA2P1, DMGDH, ZNF367, KDM1B, LPA, RAPGEF4, LOC100129268, APOOL, TP53TG3B, SLC25A16, AFM, EEIG2, RPL21P19, C9ORF38, DTD2, PCNA, SPARCL1, PCK1, CD302, SGPP1, SORL1, EHHADH, ARL13B, H1-1, BET1,
LOC100288939, F13B, VNN1, KRT14, MEST, CPS1, BKGD, TMEM123, RNF11, LYSMD3, DCPH1, ACTA1, LOC100289333, MOCS2, ZNF217, ABHD3, HSD17B6, ABCB10, ANXA10, LOC100506691, LOC642817, IQUB, SLC19A2, NBPF15, F8,
ZNF850, DEPDC1B, PRMT3, C4orf54, FAT4, SPP1, CYP2C8, LOC100506730, IMPACT, LRRK2, GET1, SNHG14, TTC36, MICU3, CENPQ, SLC38A4, LOC100506162, LOC440983, PLPPR1, CPNE3, DANCR, LOC100505759, ASPM, PRPS2, HOGA1,
ALDH8A1, LINC00550, SH3BGRL2, SPTLC3, APPL2, ACVR1C, UGT1A6, LONRF2, C2CD5, YBX2, DDHD2, HMBOX1, TMEM14A, IGKC, FATE1, LOC646214, LOC100506856, SDHAP3, NAA20, SLCO1B3, BCHE, LOC100130232, DPYS, LOC286161, PPIP5K2,
SPDYE1, ZDBF2

Gene set: interferon-α_human_hepatocyte_GDS4390_ligand:181
Study: GDS4390
